Organism: Homo sapiens
Source: Enrichr library L1000 Kinase and GPCR Perturbations
Set type: genes differentially expressed after knockdown, knockout, mutation or overexpression of the named gene
Resource: https://clue.io/

Up-regulated or higher (300):
PDE11A, EPB41L4A-DT, RING1, CHRNB4, MAGIX, PNPLA2, CD28, RAB9BP1, LIM2, LOC100505960, AKAP6, ATF7IP, MAGEB4, PCDHGA1, MYF5, ZKSCAN8, ARID4B, LRIT1, GOLGA8G, TRHR, LRCH4, HOXA10, VPS11, HMX1, PPY2P,
RPS6KA6, CFAP68, PPP2R3C, DKFZP434C153, PURG, PCIF1, PCDHA3, VENTXP1, CYP2A13, IFNA2, AGL, MUC3A, EEA1, SSUH2, DCC, PSG3, TBR1, GCNT4, ZNF81, TP63, NIPBL, OR7E19P, HCRTR1, MTMR7, TBKBP1,
MUSK, DLX4, H3C1, MYOG, GLRA1, PKD2L2, SLC6A2, DIAPH2-AS1, LAMB4, ZNF287, CCDC177, PDE6H, SEMA3D, PPIP5K1, LATS1, GRID2, SP3P, COPE, OPRD1, PRKG1, CCZ1, TMUB2, NR2E3, LINC01587, SOX15,
HOXA2, GDF11, RGS11, RPS20, PDIA2, RBM12B-AS1, H3C2, GTPBP10, ZNF440, RXRB, PAX3, SOS2, IGFALS, BPY2, PLEKHH3, ASCC1, TRPC5, ZBTB40, SNX13, SLC30A4, LCOR, HNF4G, DCHS2, GRIK2, NHLH2,
VHL, DHRS7, H2AC13, ZNF471, ABCD2, IDUA, SLC25A10, MIR622, CDH20, KIAA0408, TACR1, SPATA6L, TNNI3K, ZNF391, H4C7, SLC22A13, OPRM1, TAAR3P, DYRK1A, SLC6A20, NRL, LTB4R2, CCDC121, EPHA5, IL17A,
PLA2R1, SLC25A30, ZNF221, TMC7, IFNW1, USH2A, SAMD4A, ATXN7L1, CBFA2T2, CACNA2D1, TP73, KIF26B, TUBA1C, FABP2, DECR1, ELOA2, SIRT4, XCR1, GAPDH, OCM2, VPS16, GRIK3, TMOD2, GPATCH8, NAG18,
ERBB3, CEACAM3, GPR22, DIO3, HTR7P1, WSCD2, USP49, HSD3B1, TRPM1, TMEM242, H2BC17, ING4, PBOV1, POU6F1, LRRC3, CACNA1E, S100G, FOXO4, NEUROG2, VPS28, SLC2A11, GCM1, H2AC16, NSD3, PMS2P4,
LOC100127886, FLJ13224, MAP2K7, FOXD3, POU4F3, ATG12, URB1, REST, SPICE1, BAIAP2L2, ZPR1P1, ADAM30, RPL24, SPATA31F2P, CSNK1A1, B3GALT5, TP53AIP1, H2AC18, H4C8, CARD14, TRIB3, BTNL2, ZNF132, HOXA6, CLCN4,
ZNF614, WNT11, H3C7, PCDH11X, COQ8B, PCDHA9, ZNF780B, FGFR2, NAGPA, NDUFA2, SEC14L4, SLC25A21, KRTAP2-4, KCNV2, ZNF235, TRIM3, B3GALT1, LOC100287387, MROH9, OR2W1, CAPN10, OR11A1, PTH, TNP2, CTAGE11P,
IL22RA1, TNR, ZNF646, OTOF, HIC1, PNLIPRP2, PABPC1, TTC22, TET3, MTSS2, OR3A2, ERC2-IT1, TBX1, OR1A2, ADARB1, OR2J3, LLPH, KCNMB3, GP5, ADAM11, DNAJC28, KNL1, AAK1, MMP2, DUSP21,
CELF3, ZNF384, EPB41L4A, TAS2R14, ZSWIM8, FN3K, FEZF2, CHRND, HTR3B, ZNF225, PRPSAP1, PPP2R5B, SCN9A, TBC1D1, ATXN3L, CBLB, C2CD3, TLL1, ZNF778, CYP2R1, PSG2, PITX3, GPR25, SLC25A23, TEX13A,
EPB41L5, ZNF749, NPVF, GRIP1, CFTR, NTN1, ZNF460, LOC92249, ZXDB, CERNA1, MAP3K13, HOXC11, ZFP69B, SQSTM1, CACNG2, CRYBA1, TIGD6, ANO2, TBX5, CATR1, PDC, FOXL1, PCDHB8, SMIM2, TGFB3

Down-regulated or lower (300):
ABCC8 ABCD4 ACAP2 ACRV1 ACTG1 ACTL7A ACTL7B ADAM18 ADAM20 ADAMTS13 ADAMTS8 ADCY10 ADCYAP1R1 ADGRG1 AK2 AKAP4 ALDH1L1 ANGPT4 ARR3 ART1 ASF1B ASMTL-AS1 ATG10 BAHD1 BCL2L10
BLVRA BMP8A BMP8B BTBD7 BTG4 C16orf95 CACNA1B CACNG5 CASP10 CD68 CDC45 CEP41 CEP85 CETN1 CHAT CINP CNGB3 CR1 CRYGC CSF1 CSTF1 CYLC1 CYP2A7P1 DCLRE1B DDO
DDX19A DDX28 DGCR2 DGKQ DKFZP434A062 DLGAP2 DMC1 DOLPP1 DPH5 DRICH1 DTWD1 DYNC1I2 EDRF1 EEF1A1 EEF1AKMT2 EEF1G EFR3B EIF5 ELAC1 ELP6 EMILIN2 ENOPH1 EWSR1 EYA3 F2RL3
FAAP24 FAM120A FAM224A FAM66D FAM76A FANCA FASTKD2 FGF23 FOSL1 FOXE3 FOXRED2 FRMD8 FSHR FSTL4 GAS8-AS1 GDF9 GEMIN4 GEMIN7 GHRH GNL3LP1 GPR45 GPR75 GSN-AS1 GSTT4 GUCA1A
H2AP HAT1 HCG4B HCG9 HDAC3 HNRNPA2B1 HNRNPA3P1 HNRNPD HPRT1 HPSE2 HRH2 HRH3 HS6ST1 HTR1E ICMT IFNA6 IFNA7 IGHG1 IL12RB1 INKA2 INPP5B ITGB3BP IVD KCNC3 KCNC4
KCNK13 KIR2DL1 KIR3DX1 KRTAP5-9 KYAT1 L2HGDH LIMK1 LINS1 LNPEP LOC100130331 LOC100287483 LOC80054 LOXL3 LRRN2 LY6G6E MAGOH2P MAPK4 MCF2 MT4 MTF1 MTHFR MTNR1A MYCBP NAGA NCAPH2
NCBP1 NCLN NDUFAF5 NEK4 NEU3 NOS1 NOVA2 NPHP1 NPY2R NRF1 NRP2 NUDCD3 NUP188 NUP54 ODAD2 OPRL1 OR10H1 OR12D2 OR1E1 OR2B6 OR2F1 OR2J2 OR2S2 OR52A1 OR7C1
PAICS PAK6 PARP2 PCDHB1 PFKFB4 PHF7 PHKB PIGF PIK3R5 PKD2L1 PKNOX1 PLA2G2E PLAA POLDIP3 POLR2C POM121L2 POMGNT1 POU3F4 PPARA PPFIA2 PPIAL4A PREX2 PRPS1L1 PSG11 PSMD2
PTPRJ PTPRN QPCTL QTMAN RAB40A RABEPK RAD54L RAD54L2 RBFA RBMXL2 RCVRN RFX3 RGSL1 RHBG RHO RIPPLY3 RNF126P1 RPL10 RPL17 RPL21 RPL27 RPL3 RPL30 RPL34 RPL41
RPL5 RPL7A RPL8 RPL9 RPLP0 RPLP1 RPS10 RPS12 RPS13 RPS14 RPS15A RPS17 RPS18 RPS24 RPS27 RPS3 RPS3A RPS4X RPS6 RPS7 RPSA RRN3P1 SCIN SCNN1G SHCBP1L
SLC13A3 SLC1A2 SLC22A14 SLC5A7 SLC67A1-AS SLC8A1 SLC9A3 SMC4 SMG7-AS1 SNX29 SPAG11A SSBP1 SSTR4 STARD8 SUPT16H TAAR5 TAS2R7 TEC TEX10 TEX13B TEX28 TFDP1 TFDP3 TIMM9 TIMP1
TMEM208 TNPO3 TPGS2 TRAPPC3 TRBV10-2 TRMU TSSK2 TUBA3C TUBA3D TXNRD3 ULK4 USP22 USP46 VPS13A XRCC3 ZC3H7B ZCCHC4 ZHX3 ZIC4 ZNF280B ZNF442 ZNF710 ZNF839 ZNRF4 ZXDC

Gene list: GPR56 knockdown 96h PC3
